Gene set: BRD-K80413110
Species: Homo sapiens
Database: Harmonizome dataset LINCS L1000 CMAP Chemical Perturbation Consensus Signatures
Set type: small molecule perturbation
Association: gene-small molecule associations by differential expression of gene following small molecule perturbation
Measurement: gene expression by L1000 assay

Increased expression (244):
C1QTNF3, CBLB, KDM4C, LGALS8, LRPAP1, H2AC6, ASGR1, BAZ2A, ULK1, BMP1, CD8A, CNNM4, MYD88, CD3G, USP3, ATG2A, COL2A1, OSR2, PPIB, EVL, TNFSF9, SLC38A1, TTLL3, FGF13, RND1,
ZBTB48, HGD, ZHX2, SERTAD3, TBX21, ANKZF1, ST6GALNAC4, CCNA1, RELB, RGS14, SEC14L4, BCL2L1, GNAI2, TM4SF4, DNAJC22, MAPKBP1, ANKRD36, ADGRG2, IL9, WIPI2, SIGLEC6, NR3C1, COBL, HEXA, ATG13,
SLC11A2, PDIA3, R3HDM4, RGS2, BMAL1, AMBP, TRIM46, NELL2, TXNIP, TESK2, A1CF, DPEP3, IDS, SUPT5H, PIK3R1, FAM117A, HOXC4, PNP, ABCA7, MAZ, RNF123, CALCOCO1, TAP1, GJA5, ATF4,
HNF1A, MYT1L, TFAP2C, WASL, IL2RG, EPB42, SRPK3, ATXN2L, PMCH, PRAF2, ZMIZ2, ATG9A, APOC3, ERMP1, GUCA1A, UBE4A, RPS9, MATN4, TRIM58, CYB5R1, KLF1, TRANK1, RBM38, PRR14, TYMP,
TUBB1, F5, CASZ1, CYB5R3, ARHGAP33, CDC34, THAP3, MAT1A, AOPEP, MST1, ANGPT2, AQP9, OSBPL2, ZNF467, STK25, OPLAH, ERO1B, CLDN14, TRAF4, ALAS2, PIP5K1A, HOXC11, PAGE4, BLCAP, ZFYVE9,
YPEL1, NLRP2, GSDMD, INTS11, SEMA6C, AP5Z1, GNMT, MCOLN1, GPLD1, CYP27A1, RHBG, TESK1, IGSF1, ATP4B, ZNF606, TULP3, VASH2, LRRC49, SH2B1, SYTL2, ZNF250, CCL5, MMP13, IGHMBP2, ATXN1,
GNLY, AFP, PRF1, ADAMTS13, AHSP, HHIPL2, SERF2, INTS6, DENND1C, SLC28A3, FDFT1, LMBR1L, TNFRSF9, ANXA13, SNAPC2, YJU2B, ADIPOR1, FZR1, NBR1, COL21A1, SMIM7, PIK3C2B, ARIH1, REC8, HOXC6,
EML3, ADAM2, REG3A, CLUHP3, HS3ST3A1, VPS37C, TAB1, AGPAT4, ZNF384, H2AC14, PLEKHF1, BLTP3B, NTRK1, TRIM17, RNF10, TRIM62, CD2, MB, KLK5, WHRN, SPIB, VPS39, H2BC9, REG1A, SMOX,
GNRHR, RORA, SLC6A15, SEPHS2, PINLYP, RPLP0, BCL11B, RAPSN, P3H1, CYP2D7, MEGF6, SMARCD2, ODAM, TYK2, OCRL, CPA2, MZF1, ALOXE3, DGAT1, PDCD4, PPP2R5B, HOXC10, RBCK1, CT55, RMND5A,
NADK, TEX14, GRAP, GLT8D1, TSPAN9, GPRASP3, ANO3, PSPC1, SH2D1A, INTS15, MAP3K3, PROC, ASGR2, ATG4B, AKAP13, C2orf72, USP4, RPS15A, RAB30

Decreased expression (236):
MSRA, LGMN, SHBG, MS4A4A, MUC1, ADAT1, RNASE6, NOX1, RNASE1, KCNK3, METTL8, C1QB, SLC12A3, TMLHE, ACTA2, MSH6, ERO1A, PCYOX1, DAB2, RGL1, CYFIP1, C7, PTPRO, DENND2D, MYH11,
DNASE1L3, ADCYAP1, KCNQ1, MYL9, ALPL, RND3, NPHS2, ARHGAP24, VSIG4, FCAR, RPL23AP32, C1orf54, FOLR2, KCNJ9, CMA1, RABGAP1, MRPL3, SLCO2B1, GPR20, TNNI3K, MFAP4, COPS6, ENOSF1, SPARCL1, OR1D2,
SLC22A6, C1QA, IL36A, PLSCR4, CD163, OR10H3, RACK1, IL33, EIPR1, KRT38, ADGRA3, DCHS2, TTC28, PTRH2, MGP, ADGRF5, CADM3-AS1, CRISP3, SNU13, NIPSNAP3B, SFN, PFDN4, A2M, ATG10, FERMT2,
PSMD7, IFNA7, CHRDL1, SLC7A10, COL4A3, LAMC1, CEP170, HEG1, CUBN, CFAP74, PSME3IP1, USP2, CHD9, ASH1L, TMEM260, ENTPD1, CSN2, URB1, SPINK5, ZMYND11, EIF4ENIF1, DIS3, SF3A3, GIMAP6, NF1,
MEGF8, ADAM9, HMGA2, HHEX, ABCA8, C2orf68, CCDC68, COX7C, CTNNA3, MMP8, TRIM16, SPRY2, PTGER4, TBC1D16, USP14, PRKD3, GIMAP4, CRYBB3, TAGLN, DPEP1, MS4A6A, CHEK2, PTPN12, DDX19A, GTF3C2,
TOX, TACC1, HDDC2, MDN1, GABRA1, BAG5, RGS5, TPM1, PAQR6, KHDRBS3, NDNF, SLC25A24, SLFN12, CA1, RRP8, RNPS1, CSN3, MRPL11, RAB27A, PPP2R3A, MBIP, IFNA21, GGTLC1, P2RY2, MAGEH1,
RMND1, CPEB1, SLC16A6, NINJ2, FAIM, TMC7, RNASET2, TMC6, FBLN5, HSPA4, ICAM3, DNAH2, MYLK, NOL10, AMD1, ZBED5, LARP4B, KRT19, WDR77, FMO2, CLCA4, TIMM50, CFDP1, ST8SIA3, CARTPT,
CREBL2, GMPS, FOLR1, XPNPEP2, RBMS3, NTRK2, TP53I3, EFCAB14, ETV1, ITGA2, WNT2B, COX6B1, MARCHF1, SLC22A8, LHFPL6, MRAP, CRTAP, SERPINB10, VDAC1, SRBD1, INE1, TRIO, GDF10, ELK3, ZC3H7B,
MDH1, ATP5PB, TNIP3, COQ9, PIGR, IGFBP4, GABBR2, TMEM204, PTPRB, SEH1L, CLIP1, MTMR2, P2RY13, PTH1R, KRT8, OR5I1, ARPC5L, LRPPRC, POLD3, TRAF5, PLAT, CD209, ANAPC13, KANK2, CHMP3,
ZNF702P, CHRM4, S100A7, OR1F1, CYREN, CD177, ITGA9, ADH7, LEFTY1, CEACAM6, SLIRP
